Organism: Homo sapiens
Source: Enrichr library HDSigDB Human 2021
Set type: gene signatures collected for Huntington's disease research
Resource: https://www.hdinhd.org/

Genes (25):
ACTC1, ARRDC3, BBS5, CTBS, DNAAF11, DPCD, DPP4, FIP1L1, GALNT15, GDF15, GPCPD1, HMOX1, IFT22, KLHL41, LMCD1, LZTFL1, NNMT, NPHP1, ODC1, PAPPA, PBX1, POSTN, PSD3, SPPL3, SULF1

Gene set: Genes Up-Regulated In HD Fibroblasts Treated With ZFP-33074 Vs Control GSE127820
Study: GSE127820
